# Allopurinol_SW 900

Organism: Homo sapiens
Source: Harmonizome dataset Tahoe Therapeutics Tahoe 100M Perturbation Atlas
Set type: drug perturbation
Association: gene-drug perturbation associations by differential expression of gene following drug perturbation
Measurement: gene expression by RNA-seq

Allopurinol perturbation in SW 900 cell line (Tahoe Therapeutics)

Increased expression (100):
- TRIO (trio Rho guanine nucleotide exchange factor)
- PRRC2C (proline rich coiled-coil 2C)
- CXCL8 (C-X-C motif chemokine ligand 8)
- CD109 (CD109 molecule)
- CYP1B1 (cytochrome P450 family 1 subfamily B member 1)
- FTH1 (ferritin heavy chain 1)
- NPM1 (nucleophosmin 1)
- HIVEP2 (HIVEP zinc finger 2)
- SUCO (SUN domain containing ossification factor)
- VEGFA (vascular endothelial growth factor A)
- GOLGA4 (golgin A4)
- ABL2 (ABL proto-oncogene 2, non-receptor tyrosine kinase)
- P4HA1 (prolyl 4-hydroxylase subunit alpha 1)
- HSP90AB1 (heat shock protein 90 alpha family class B member 1)
- CRIM1 (cysteine rich transmembrane BMP regulator 1)
- RB1CC1 (RB1 inducible coiled-coil 1)
- GPRC5A (G protein-coupled receptor class C group 5 member A)
- TTC3 (tetratricopeptide repeat domain 3)
- NDRG1 (N-myc downstream regulated 1)
- PCBP2 (poly(rC) binding protein 2)
- EEF2 (eukaryotic translation elongation factor 2)
- FOS (Fos proto-oncogene, AP-1 transcription factor subunit)
- GFPT1 (glutamine--fructose-6-phosphate transaminase 1)
- POLR2A (RNA polymerase II subunit A)
- KDM2A (lysine demethylase 2A)
- GBE1 (1,4-alpha-glucan branching enzyme 1)
- PPP1R15A (protein phosphatase 1 regulatory subunit 15A)
- TPR (translocated promoter region, nuclear basket protein)
- TMSB4X (thymosin beta 4 X-linked)
- FAM13A (family with sequence similarity 13 member A)
- HELZ (helicase with zinc finger)
- EIF3A (eukaryotic translation initiation factor 3 subunit A)
- STC2 (stanniocalcin 2)
- LMNA (lamin A/C)
- CADM1 (cell adhesion molecule 1)
- CENPF (centromere protein F)
- SF3B1 (splicing factor 3b subunit 1)
- AKAP9 (A-kinase anchoring protein 9)
- ESYT2 (extended synaptotagmin 2)
- APP (amyloid beta precursor protein)
- MAPKAPK2 (MAPK activated protein kinase 2)
- HUWE1 (HECT, UBA and WWE domain containing E3 ubiquitin protein ligase 1)
- ACBD3 (acyl-CoA binding domain containing 3)
- EZR (ezrin)
- PRELID2 (PRELI domain containing 2)
- FAT1 (FAT atypical cadherin 1)
- DSCAM (DS cell adhesion molecule)
- PPP1R15B (protein phosphatase 1 regulatory subunit 15B)
- COPA (coat protein complex I subunit alpha)
- EYA1 (EYA transcriptional coactivator and phosphatase 1)
- FOSB (FosB proto-oncogene, AP-1 transcription factor subunit)
- SREK1 (splicing regulatory glutamic acid and lysine rich protein 1)
- FLNA (filamin A)
- DOCK5 (dedicator of cytokinesis 5)
- NOP58 (NOP58 ribonucleoprotein)
- SPTBN1 (spectrin beta, non-erythrocytic 1)
- SUPT5H (SPT5 homolog, DSIF elongation factor subunit)
- TXNRD1 (thioredoxin reductase 1)
- MYOF (myoferlin)
- ZC3H11A (zinc finger CCCH-type containing 11A)
- LRRFIP1 (LRR binding FLII interacting protein 1)
- HNRNPH1 (heterogeneous nuclear ribonucleoprotein H1)
- BIRC3 (baculoviral IAP repeat containing 3)
- FNIP1 (folliculin interacting protein 1)
- ANKRD28 (ankyrin repeat domain 28)
- CEP350 (centrosomal protein 350)
- CRY1 (cryptochrome circadian regulator 1)
- SOS1 (SOS Ras/Rac guanine nucleotide exchange factor 1)
- RNMT (RNA guanine-7 methyltransferase)
- SRRM2 (serine/arginine repetitive matrix 2)
- SEC31A (SEC31 homolog A, COPII component)
- P4HB (prolyl 4-hydroxylase subunit beta)
- HSP90B1 (heat shock protein 90 beta family member 1)
- CSDE1 (cold shock domain containing E1)
- MKI67 (marker of proliferation Ki-67)
- EMP1 (epithelial membrane protein 1)
- TBC1D22A (TBC1 domain family member 22A)
- TPM3 (tropomyosin 3)
- RUNX1 (RUNX family transcription factor 1)
- YTHDC1 (YTH N6-methyladenosine RNA binding protein C1)
- AFDN (afadin, adherens junction formation factor)
- SDHA (succinate dehydrogenase complex flavoprotein subunit A)
- RBM25 (RNA binding motif protein 25)
- EIF2AK3 (eukaryotic translation initiation factor 2 alpha kinase 3)
- MMAB (metabolism of cobalamin associated B)
- ARIH1 (ariadne RBR E3 ubiquitin protein ligase 1)
- TAF1D (TATA-box binding protein associated factor, RNA polymerase I subunit D)
- TMEM87A (transmembrane protein 87A)
- FNDC3B (fibronectin type III domain containing 3B)
- DNAJC3 (DnaJ heat shock protein family (Hsp40) member C3)
- GOLGB1 (golgin B1)
- SIRT1 (sirtuin 1)
- FHIP1A (FHF complex subunit HOOK interacting protein 1A)
- RICTOR (RPTOR independent companion of MTOR complex 2)
- ARRDC3 (arrestin domain containing 3)
- HNRNPDL (heterogeneous nuclear ribonucleoprotein D like)
- USP34 (ubiquitin specific peptidase 34)
- HSPA9 (heat shock protein family A (Hsp70) member 9)
- SFMBT2 (Scm like with four mbt domains 2)
- CTBP2 (C-terminal binding protein 2)

Decreased expression (100):
- GAPDH (glyceraldehyde-3-phosphate dehydrogenase)
- FN1 (fibronectin 1)
- NRG1 (neuregulin 1)
- VCL (vinculin)
- HMGA2 (high mobility group AT-hook 2)
- GLIS3 (GLIS family zinc finger 3)
- TMSB10 (thymosin beta 10)
- NRP1 (neuropilin 1)
- MT2A (metallothionein 2A)
- ASPH (aspartate beta-hydroxylase)
- ITGA2 (integrin subunit alpha 2)
- KCNQ5 (potassium voltage-gated channel subfamily Q member 5)
- PTGS2 (prostaglandin-endoperoxide synthase 2)
- NTN4 (netrin 4)
- FTL (ferritin light chain)
- HIF1A (hypoxia inducible factor 1 subunit alpha)
- IFI27 (interferon alpha inducible protein 27)
- ELL2 (elongation factor for RNA polymerase II 2)
- ITGA1 (integrin subunit alpha 1)
- B4GALT5 (beta-1,4-galactosyltransferase 5)
- ABCA1 (ATP binding cassette subfamily A member 1)
- SYT1 (synaptotagmin 1)
- CDH11 (cadherin 11)
- IFI16 (interferon gamma inducible protein 16)
- PALLD (palladin, cytoskeletal associated protein)
- OSMR (oncostatin M receptor)
- DCBLD2 (discoidin, CUB and LCCL domain containing 2)
- PLCB1 (phospholipase C beta 1)
- ZC3HAV1 (zinc finger CCCH-type containing, antiviral 1)
- STAT1 (signal transducer and activator of transcription 1)
- TFPI (tissue factor pathway inhibitor)
- TMEM156 (transmembrane protein 156)
- NHS (NHS actin remodeling regulator)
- RPLP1 (ribosomal protein lateral stalk subunit P1)
- TOP1 (DNA topoisomerase I)
- ERO1A (endoplasmic reticulum oxidoreductase 1 alpha)
- FOXP1 (forkhead box P1)
- EIF2AK2 (eukaryotic translation initiation factor 2 alpha kinase 2)
- WSB1 (WD repeat and SOCS box containing 1)
- FHL2 (four and a half LIM domains 2)
- RIGI (RNA sensor RIG-I)
- SPRED2 (sprouty related EVH1 domain containing 2)
- IER3 (immediate early response 3)
- TTC28 (tetratricopeptide repeat domain 28)
- KLHL5 (kelch like family member 5)
- TGFB1 (transforming growth factor beta 1)
- RAB31 (RAB31, member RAS oncogene family)
- GPCPD1 (glycerophosphocholine phosphodiesterase 1)
- RBMS1 (RNA binding motif single stranded interacting protein 1)
- RNF213 (ring finger protein 213)
- RPS6 (ribosomal protein S6)
- PDLIM5 (PDZ and LIM domain 5)
- ETV1 (ETS variant transcription factor 1)
- FNDC3A (fibronectin type III domain containing 3A)
- WWTR1 (WW domain containing transcription regulator 1)
- RPL35A (ribosomal protein L35a)
- MAP1B (microtubule associated protein 1B)
- BICD1 (BICD cargo adaptor 1)
- RPL37 (ribosomal protein L37)
- SQSTM1 (sequestosome 1)
- SEPTIN9 (septin 9)
- S100A6 (S100 calcium binding protein A6)
- MX1 (MX dynamin like GTPase 1)
- PHC2 (polyhomeotic homolog 2)
- RPS27 (ribosomal protein S27)
- SOX4 (SRY-box transcription factor 4)
- ITGB5 (integrin subunit beta 5)
- RPS20 (ribosomal protein S20)
- MX2 (MX dynamin like GTPase 2)
- RPS19 (ribosomal protein S19)
- RPL34 (ribosomal protein L34)
- MAP4K4 (mitogen-activated protein kinase kinase kinase kinase 4)
- MYO10 (myosin X)
- RPS21 (ribosomal protein S21)
- CLIP2 (CAP-Gly domain containing linker protein 2)
- NCOA7 (nuclear receptor coactivator 7)
- HLA-B (major histocompatibility complex, class I, B)
- RPS25 (ribosomal protein S25)
- RHEB (Ras homolog, mTORC1 binding)
- NXN (nucleoredoxin)
- LRMDA (leucine rich melanocyte differentiation associated)
- ARPC2 (actin related protein 2/3 complex subunit 2)
- RABGAP1L (RAB GTPase activating protein 1 like)
- RPS29 (ribosomal protein S29)
- PARP14 (poly(ADP-ribose) polymerase family member 14)
- RAI14 (retinoic acid induced 14)
- LTBP1 (latent transforming growth factor beta binding protein 1)
- TSC22D1 (TSC22 domain family member 1)
- ARHGAP5 (Rho GTPase activating protein 5)
- TPM4 (tropomyosin 4)
- EXT1 (exostosin glycosyltransferase 1)
- H1-0 (H1.0 linker histone)
- NPAS2 (neuronal PAS domain protein 2)
- PELO (pelota mRNA surveillance and ribosome rescue factor)
- RPL37A (ribosomal protein L37a)
- EML4 (EMAP like 4)
- HS2ST1 (heparan sulfate 2-O-sulfotransferase 1)
- AEBP2 (AE binding protein 2)
- RPL36 (ribosomal protein L36)
- TPT1 (tumor protein, translationally-controlled 1)
